Organism: Homo sapiens
Source: Enrichr library LINCS L1000 Chem Pert Consensus Sigs
Set type: genes differentially expressed after treatment with a drug or compound
Resource: https://maayanlab.cloud/sigcom-lincs/#/Download

Up-regulated or higher (245):
S100A7, THBD, MX1, CALCA, PGGHG, CPM, P4HB, CRK, ESR1, HOXC6, AOC1, TNK2, IFI44L, G0S2, WWTR1, BOP1, EPS8, SCD5, SULT2B1, RPS5, PELI2, BIN1, APOD, GGCT, OLFM4,
CTTN, SPRR1A, TRIM28, LYPD1, DNAJB6, TM7SF2, STON1, ACKR1, LILRA4, TYRP1, ZFP36, SFRP4, ZNF329, KLK13, PALMD, DCAF10, TMOD1, SLA, LIF, COQ8A, TACSTD2, ZSCAN18, ALOX5AP, FLG, KLK11,
KLK7, SLC47A1, SNAP25, FASN, ID4, CLIC4, GRIA2, CD99, IL6R, SULF1, TSPAN13, SERPINB2, CDK2AP1, QPCT, TNNC1, BCAM, LRIG1, TFPI2, KLK8, CALB1, UBE2E1, PAMR1, SPARC, PLPP1, METRN,
GLDC, TNNC2, NOTCH3, RRS1, DACH1, SCD, PODXL, TGM1, UBXN7, HNRNPA0, MYBPC1, GREB1, CEMIP, BBOX1, SHOX2, SPON1, RAI2, LY6D, DGAT1, FZD4, VPS28, POLD2, FUS, CTSV, GATM,
UBE2G2, CFI, C1QBP, SLC30A1, NRCAM, CLGN, ADIPOQ, EFNB2, PLIN1, KRT2, ARG1, FABP5, MAP4K4, HOPX, IMPDH2, OPHN1, CRYAB, PSMD2, TIMM8B, CXCL5, TIMP4, CRNN, STC2, SCEL, LHFPL6,
AHNAK2, PTX3, CXCL1, AGT, ZNF551, NPR1, ALDH2, DPP4, LCE2B, GNAI1, DEPTOR, DPEP1, GPAA1, NSMF, HNRNPAB, ASRGL1, ZNF134, FZD3, AQP3, ACLY, KRT10, FADS2, NPEPL1, SERPINE2, PDZRN3,
ZNF419, TMEM47, ZNF586, ZMAT3, ZBTB18, GSTA4, NPR2, ELOVL5, PRRX1, CKM, NEO1, TTN, FILIP1L, PI3, SNRNP70, KCNE4, HLA-B, KRT1, EEF1D, SPRR2B, IRF7, MCM5, RNF167, PITX2, SPINK5,
PTPN13, ZIC1, REG1B, OSR2, PILRB, ELOVL4, FOSB, IFRD2, LRRC17, PTP4A3, IL1B, TUBB4B, BCAT1, EGR3, DSG1, AOPEP, STUB1, MYCL, KLK12, CD93, CLDN10, RET, PLXDC1, OLFM1, UBE2V2,
THBS4, FLRT3, KLK10, IMPA2, ASCL1, SLURP1, CDH6, EPS8L1, CLIC5, CHMP2A, UCP2, CYC1, POP5, EHBP1, ELN, CHL1, ALDH3A2, CITED2, TGM3, SLC39A6, CHCHD7, EMP1, DSC1, LCN2, LAMP5,
S100A12, CHAC1, INSM1, CHGB, CRCT1, EML1, PITPNA, FHL1, SLPI, EPHA3, IRX5, MDFIC, SEMA3A, CORO1A, GEM, PUF60, EDNRB, VASH1, TXNDC9, SCNN1A

Down-regulated or lower (246):
A2M ABL1 ACSL4 ACTN1 ADAMDEC1 ADGRG6 ADH1C AIM2 ALB ALDH1A1 ANG ANO1 ANXA10 AP1M2 APOBEC3G APOH APOL1 AQP9 ARPP19 ASAP2 B4GALT5 BBX BLNK C4BPA C9
CA2 CAMK2N1 CAPN2 CCL5 CCL8 CCNB1 CD40 CD44 CD52 CD69 CD9 CDCP1 CDR2 CERS2 CHN2 CKS2 CLDN8 CLDND1 CLIC2 CLMN COCH COG7 COL4A5 COL4A6 COL9A3
CPB2 CPOX CPQ CPS1 CRYBG1 CSRP1 CTNNB1 CXCL10 CXCL11 CXCL13 CXCL9 CYP2C8 CYTIP DAP DDX24 DIO1 DMXL2 DNAJA3 DNAJB1 DNAJC6 DPYD DRAM1 DTX4 EDN3 EFHD1
EIF1B EIF2AK3 EMP3 ENC1 ENO2 ETNPPL EXT1 F5 FAM114A1 FEZ1 FHL2 FN1 FTH1 FUCA1 FXYD5 GABRP GBP1 GNPTAB GPRC5A GPX2 GRB7 GSDME GSTO1 GZMA HBB
HBZ HHEX HK2 HMG20B HMGN4 HOMER3 HOXB6 HPRT1 HSD17B2 HSPA6 HSPA8 HYAL1 ID1 IDO1 IFNG IGF2BP3 IGFBP1 IL15RA IL32 IQGAP2 ISG20 ITIH2 ITPR1 JCHAIN JMJD6
KAT2B KCNN4 KDM6A KLF11 KLHDC2 KLHL2 KRAS KRT17 KRT18 KRT19 KRT7 KRT8 KRT81 LAP3 LBP LGALS1 LIMS1 LITAF LPCAT4 LTBP1 LY75 MAGI2 MCTP1 MFAP2 MGST3
MME MS4A12 MT1E MT1G MT1H MT1HL1 MT2A MTCL1 MYC NAV2 NDE1 NFAT5 NRGN NUAK1 NUDT3 NVL OPTN ORC1 PBX3 PDE10A PDGFC PHLDA2 PLAAT4 PLEK2 PLPP2
POLR2I PON3 PPP1R3C PROM1 PRSS21 PRSS8 PTHLH PWP1 RAB29 RCN1 RGS2 RNF128 RPS4Y1 RRAS SAMSN1 SAP30 SAT1 SCPEP1 SDC4 SDCBP SEC14L1 SEC24B SELENOP SERPINA7 SIX2
SLBP SLC16A1 SLC20A1 SLC2A1 SLC31A2 SLC39A8 SLC6A8 SMCHD1 SMCO4 SMS SMURF2 SNX10 SOCS1 SPHK1 STK26 STK39 SULT1C2 SUV39H1 TAGLN2 TBL1X TBX2 TF TFPI TFR2 TGIF1
TIMP1 TLE5 TM4SF4 TMEM176B TMT1A TOMM34 TPD52 TPM1 TPO TRAPPC3 TYMP UBE2E3 UBQLN2 UGT2B4 UXT VAMP8 VEGFA VNN1 WEE1 XPNPEP1 ZBTB20

Set: Diarylsulfonesulfonamide
